gefitinib homo sapiens gpl570 gse20854 chdir
Homo sapiens, Enrichr library Drug Perturbations from GEO 2014

Study: GSE20854
Set type: genes differentially expressed after treatment with a drug or compound
Resource: http://www.ncbi.nlm.nih.gov/geo/

Up-regulated or higher (304):
NME2, RPL13, CD44, HMGB3P30, METTL5, TAX1BP3, LOC151579, HNRNPA1P10, RPS9, RPS7, SNX3, NOP10, MT1X, ENO1, TNFRSF12A, FBL, INHBB, PSMA6, HLA-A, NAA50, CACYBP, ANP32B, LSM14A, DHFR, UBB,
PTMAP7, ARPC2, TUBA1B, RTN4, TPM1, DENR, LRP12, RAN, RPL29, PSMA5, TPM3, LOC730107, TMPO, TMSB4XP8, ANP32A, ALDOA, MORF4L2, PRDX5, ITGB1, RPS19, RPS28, SCAF11, S100A6, DYNLT1, B2M,
MALAT1, RPL8, RPL24, SRSF11, NME1, POLR2J, CYCS, U2AF2, RPL35, RPS16, SAT1, RPL7A, ACTN1, PRMT1, HSPE1, NOP53, CHCHD2, ESD, SLC30A1, SFN, RPLP0, SNHG6, FAU, RPL23A, ARF4,
HSPA8, PFN1, BANF1, TRA2B, COX5B, TMSB10, NRG1, TIMM10, RHEB, LIMS1, TBCA, HOXB2, SRSF2, GAPDH, YWHAZ, PSMA4, HCG_1749005, HMMR, SEC11A, EIF3C, HNRNPA1, SUMO2, LMNA, RPSA, SEC61B,
H3-3B, RPS4X, CYB5B, EIF5B, RPS29, RPS11, SLC39A11, DCTD, RPL38, HNRNPAB, RPL18AP3, NRIP1, RPL27A, RPL19, KRT18, EMP3, PRKAR1A, RPL26, SRSF9, NUP43, CAV1, JTB, LOC100506748, GNAS, EHBP1,
EIF2S1, TOP2A, YWHAG, UQCR10, TSPO, PSMB1, UTP4, EEF1B2, RPN2, PTMA, BEX3, PPIA, FTL, MIB1, ELOB, ERRFI1, TCP1, ATP5PF, FTH1P5, MAT2B, ATP5MG, COX4I1, NDUFS8, STRAP, EIF1,
HSPD1, CTNNAL1, BUB3, RPL37A, RPS18, ZDHHC20, RPL10A, PRDX1, PSME2, RPLP2, OAZ1, ODC1, UBE2S, RPL28, RPL15, SLC35F5, RPL12, TFPI2, UBE2C, SNORA64, SNRPE, SELENOF, LOC643300, HNRNPA2B1, YBX3,
SOD1, COXFA4, ATP5F1B, NACA, ZC3H15, COX7CP1, TMEM123, FOSL1, KRT8, GNB1, NUCKS1, EIF3K, RAB1A, TOMM20, ERH, RPL10, TRNP1, NDUFA12, PDLIM7, PPIB, PA2G4, MT2A, TUBA1C, TPI1, ACTG1,
NEDD8, VIM, PLAUR, PGRMC1, TM4SF1, UQCRH, SSR1, RPS27, NDUFB9, RPS24, GAPT, HMGA2, SHC1, RPS6, RPS3A, RPL18, HSP90AB1, SET, CALM2, RPL30, PRDX6, PGK1, ARL6IP6, YWHAB, H3P6,
SPCS1, RPL13A, S100A11, SLIRP, RBM3, RPS7P11, MCL1, RPS10, ZFAS1, TMBIM6, SSBP1, CRA, H2AZ1, TUBB, SLC25A6, RPL21P16, RTF2, ECHDC1, EIF1AX, SNRPD2, RPL32, ASPH, MT1HL1, RPLP0-LIKE, PPHLN1,
EIF5, TIMM8B, DUT, SNRPB, ETS1, PHLDA2, RPS2, RPL22, RPL3, CSNK2B, BTF3, VDAC2, SLC25A5, SLC26A2, SSU72, CTNNA1, AMIGO2, EMC4, HSP90B1, RPS14, EMP1, GADD45A, ACTB, TXN, CFL1,
ATP5MC3, MIF, PIK3CG, LAPTM4B, PHLDA1, SLC36A2, RPL35A, RPL7AP12, WWTR1, TPT1, UBC, MYO3B, MORF4L1, HSP90AA1, RPS20, NAP1L1, RC3H2, EIF4A1, ATP5F1E, PRDX4, LYPLA1, LDHA, PRELID1, RO60, ANXA2P2,
ATP5PB, MRPS18B, HINT1, PLAU

Down-regulated or lower (263):
FKBP3 SLC38A2 UBE2L3 PNN SFPQ KIT PABPC3 NAP1L1 PDHX ALYREF GFM1 PTBP3 ARHGDIA PUM1 NDC1 COMMD4 PPP1R12A MORF4L1 FLG2 PNRC2 CADM1 HMGN3 METTL9 NEAT1 CKAP4
CSRP1 HMGB1 ZWINT MBD2 RCN1 RPS21 MTMR2 RPL7 NDUFA9 ATXN10 TSLIG3A SAT1 ABCE1 DPYSL2 RANBP2 IQGAP1 PSAP ATP5ME SUPT16H IFT25 VAMP3 PFDN4 CCL2 PPP2R1B EIF4G2
YWHAB LDHB ATP6V1C1 GNAS SNX5 SKP2 NACA HNRNPH3 NDUFA13 SNHG16 ARHGAP21 HSPA1B MRPS22 PDIA3 TRIP12 CANX SEC62 TMEM14B CRA NUP62 TUG1 SEPTIN2 HNRNPH1 SNRPA LSM14A
SRPRA CALM1 LMNA RPS5 ZNF146 YAP1 BRK1 NME7 IBTK FAM120A MT-CO2 OBI1 CITED2 TAF9 CCN1 HNRNPA3 OPA1 KIAA1191 HSPA8 GAPDH COL1A1 SHISA5 BCLAF1 MYOF DHX9
CCNL2 YIPF5 ANXA2 VCAN HIGD1A LSM1 YWHAQ PSMA1 MMP1 JUN ENAH NONO EIF3A UFM1 NPM1 PDIA6 PHF23 COBLL1 DIPK1A IDH1 EZR MAPK6 ASXL2 ZNF664 ACTB
MGAT4B EEF1A1 PDXK YWHAE COPS8 MCM3 CSDE1 SNX17 FLNA AJUBA EEF2 TMX1 LARS1 SLC7A5 UBE2G1 DCAF6 UGP2 IL1R1 PRPF8 AKR1B1 PDCD10 RFC2 PTBP1 RACGAP1 KIF5B
PPP1CB CDC50A ATP5PO MRPL42 GAS5 ATP6V0E1 CBX3 HNF1B TPD52L1 MT-ND2 BAG6 UPK1B CTNND1 KDELR3 CTNNA1 NUCLEOLIN ATP5MK SEPTIN9 PTGES3 SRP72 IMPDH2 RNF4 MCM6 NUDT15 KTN1
SPDL1 GLO1 PPME1 PPIF SNRNP200 RPL5 NSFL1C PTPRO LAPTM4B RPS23 EIF5 HNRNPC RPS20 DCTN6 CYP1B1 IARS2 PSAT1 PRELID3B IL6ST GLS SERBP1 NOLC1 MAPRE1 CREBZF BYSL
ATP1B1 PHACTR1 TUBB2A CD24 TGIF1 RAB18 APLP2 DEK THOP1 NDUFS8 HSPH1 HSP90AB1 SH3KBP1 HMGN1 PARD3 XRCC5 WWTR1 UBE2K PRR13 CCNG1 PEG10 TSPAN17 C6orf62 HSP90AA1 PRKAR1A
MATR3 TSC22D3 NGRN DHX15 ACTR3 GLUD1 TFRC MRLC2 B4GALT1 NCBP2 MRPL36 PRC1 ID1 NNMT SUB1 ACTG1 ISCA1 CLIC4 METAP2 SURF4 CTTN IGF2BP2 TYMS MT-CO3 SLC39A8
PRPF40A STARD7 MGAT2 SEC22B TNPO1 CAPRIN1 CXXC5 ADH5 ARFGEF2 HNRNPDL ASH2L RARS1 TKT
